Organism: Mus musculus
Source: Enrichr library Gene Perturbations from GEO
Set type: genes differentially expressed after knockdown, knockout, mutation or overexpression of the named gene
Resource: http://www.ncbi.nlm.nih.gov/geo/

Up-regulated or higher (202):
Rps6-ps4, Tmed2, GM2397, Stat1, AW112010, B2m, Psmb9, Sec61g, Rpl27a, Rps26, Ptp4a2, Rpl26, Lyz1, S100a11, Rpl39, Iglc2, Rps4x, Trim30a, LOC100044627, 2700079J08Rik, Ifi27, Trim12c, Cdca8, Cd3d, Rpl13,
Uba52, Pfn1, Gbp10, Macroh2a1, Ptpn18, Shisa5, Rpl3, Rpl32, Tuba1b, Ubb-ps, Erdr1x, Btg2, Rplp0, Rpl8, Rpl23a, H2ac23, H2-T22, Gm11847, Gmfg, Cxcr3, Cyba, Rpl23, Gm10335, Rpsa, Lat,
Xaf1, Ly6a, Rpl18a, Lcp1, Snhg6, Ctss, Rps28, Cyb5a, Ppia, Klf2, F13a1, Gm2897, Cdk5rap1, Cd74, Rpl37a, Gimap4, Tmem14c, Rpl10, Rps23, Gm10268, Rps25, 3930401B19Rik, Smpdl3a, H2bc13, Rpl4,
Ptges3, Atp5f1e, Rpl12, Iigp1, H2-Q7, BC035044, Coxfa4, H2-K1, Sh3bgrl3, Rps27a, Igtp, Wdr82, Skp1, Atp6v1d, Dock2, Rpl17-ps10, G3bp1, Trim12a, Efhd2, Rpl7, Ms4a6b, Ptma, Alox5ap, Cd52, Eef1a1,
H4c3, Rplp1, Rps19, Ifi209, Rpl9, Rps21, Chmp4b, Rpl19, Rps15, Lbr, Rps15a, Ctsg, H2-T23, Inpp5b, Rpl17, Rtp4, Rpl37rt, 2510039O18Rik, Itgal, Rpl28, Txndc17, Gm3373, Lyz2, Rpl35, Saraf,
Elane, Ltb, Mcpt8, Rps9, Prtn3, 8030497I03Rik, Rps29, Prdx3, H2-Q6, Srgn, Irgm2, Tuba4a, Slc28a2, Rpl36a, Cpm, Lgals1, Rpl38, Slfn2, Trim34a, Pdk1, Igh-VJ558, Mpo, Khdrbs1, Rpl7a, Pdcd4,
Rpl6, Gimap6, Rps2, Myb, Nsg2, Polr2k, Gimap3, Mff, LOC630855, Gbp7, BC094435, Tapbp, Ptgr3, Ifit1bl1, Psme2, Vamp8, Gm16409, LOC100504949, Septin9, Rps8, Zfp593, Rpl24, Gatm, AI467606, Ly86,
Pink1, Tyrobp, Fau, Rplp2, Ms4a4c, Rps10, Gm13430, Gimap7, Ly6c1, H2-L, Gm8225, Tmem50a, Plac8, Tspan13, Rps5, Qdpr, Ifi27l2a, Psmb8, Actb, Rpl14-ps1, Arl6ip5, Rps27rt, Tpt1, Arpc3, Rpl18,
Ms4a4b, Itm2b

Down-regulated or lower (398):
1110038B12Rik, 1200015M12Rik, 2410004B18Rik, 5830435N17Rik, 5830453J16Rik, 5830469G19Rik, A130040M12Rik, A130071D04Rik, Abcg2, Acsl5, Actn4, Actr3, Acyp2, Adcy7, Ahcy, Ahsp, AI506816, Akr1a1, Alad, Alkbh5, Amd1, Anapc5, Ankrd13a, Anp32b, Ap1s3,
Apeh, Aqp1, Arid1a, Asns, Atad3a, Atf4, Atp1b3, Atp5f1a, Atp5f1b, Atp5f1d, Atp5pd, Atp5pf, Atp6v0c, Bag1, Blvrb, Bsg, Btf3, Bud31, C1qbp, C230085N15Rik, C78339, Ca1, Ca2, Cacybp, Capzb,
Carnmt1, Cblb, Ccnb1ip1, Ccnb2, Ccnl1, Ccnl2, Cct2, Cct3, Cct5, Cct6a, Cct7, Cct8, Cd24a, Cd3g, Cdc20, Cdc42, Cdk1, Cdk4, Cdk8, Cfdp1, Cfl1, Chaserr, Chchd10, Chordc1, Chtf8,
Ciao1, Cks2, Clint1, Clk1, Clta, Coa5, Cox4i1, Cpne1, Cpox, Csnk2b, Ctbp1, Ctla2a, Ctse, Cyc1, Cytip, Dazap1, Dctn6, Ddit4, Ddx39a, Ddx39b, Ddx3x, Ddx5, Dek, Dgka, Dhx15,
Dnaja1, Dnajb1, Dusp1, Dusp2, Dut, Dynll1, Dynlt1a, E330020D12Rik, E430024C06RIK, Eftud2, Egr1, Eif1, Eif2s1, Eif3b, Eif3c, Eif3d, Eif3g, Eif3i, Eif3j1, Eif4a1, Eif4a2, Emc6, Eno1b, Ermap, Ezh2,
F2r, Fam117a, Fam120a, Fh1, Fos, Ftl1, Ftl2-ps, Gapdh, Gar1, Gars1, Gas5, Gata1, Glrx5, Cycs, Gm12481, Gm19313, GM19420, Gm3150, GM3601, Gm4076, Gm5526, Gm6402, GM6453, Gm6788, Gm8203,
Gm9790, Gnb2, Gnl3, Gpbp1, Gpx1, Gpx4, Gramd1a, Gstm5, Gstp1, H2az1, H3f3a, Hacd1, Hax1, Hba-a2, Hbb-b1, Hemgn, Hk1, Hmbs, Hmgn1, Hmgn2-ps1, Hmgn5, Hnrnpa1, Hnrnpa2b1, Hnrnpdl, Hnrnpf,
Hnrnph1, Hnrnpr, Hnrnpu, Hsp90aa1, Hsp90ab1, Hsp90b1, Hspa1b, Hspa5, Hspa8, Hspd1, Hspe1, Hsph1, Hypk, Iars1, Ifi47, Ifitm1, Igfbp4, Igkv6-23, Igkv8-30, Impdh2, Ivns1abp, Jchain, Jtb, Jun, Junb,
Kars1, Klf1, Klhdc2, Klra16, Kpna2, Laptm5, Lgals9, Lig1, LOC100504120, LOC100505027, Lrrc59, Lyar, Magoh, Mak16, Mbnl1, Mcl1, Mcm2, Mcm3, Mcm5, Mcm6, Mcm7, Mdh2, Metap2, Mki67, Mndal,
Mogs, Morf4l2, Mrfap1, Mrpl12, Mrpl18, Mrpl30, Mrto4, Mt1, Mthfd1, Mthfd1l, Mtm1, Mybbp1a, Myh10, Myl6, Nae1, Ndufb5, Ndufb9, Ndufs7, Ndufv1, Nedd8, Nfkbia, Nfkbiz, Nhp2, Noct, Nop56,
Npm1, Nsun2, Nucleolin, Nudc, Oat, Oaz1, Oaz1-ps, Odc1, Orc5, P2ry10, Pa2g4, Pabpc1, Paics, Park7, Pbdc1, Pcbp1, Pcna, Pdcd5, Pebp1, Peli1, Phb2, Phf10, Picalm, Plgrkt, Pnn,
Polr2b, Ppid, Ppm1g, Ppp1ca, Ppp1cc, Ppp1r15a, Ppp2r1a, Pptc7, Prdx1, Prdx2, Prmt1, Prpf19, Prpf8, Prpsap1, Cap1, Psma4, Psma5, Psma6, Psmb6, Psmc2, Psmc3, Psmc4, Psmc5, Psmd12, Psmd6,
Rab7, Rabggtb, Ran, Rbm39, Rbmxl1, Rexo2, Rhag, Rhd, Rnf125, Zfp36, Rnf7, Rnps1, Rpl10a, Rpl22l1, Rps11, Rps12, Rps14, Rps18, Rps3a1, Rrp1, Rrs1, Rsl1d1, Rsrp1, Ruvbl2, Sarnp,
Scand1, Septin7, Sf3b1, Sfr1, Sfxn1, Sgk1, Sirt7, Slc25a3, Slc25a5, Snhg1, Snhg8, Snord47, Snrnp40, Snrpa, Snrpa1, Snrpb, Snrpd1, Snrpd2, Snrpf, Snx3, Snx5, Srm, Srrt, Srsf2, Srsf6,
Srsf7, Ssna1, Ssrp1, Stard10, Stip1, Stk17b, Sumo2, Syce2, Taf9, Taf9-ps, Taldo1, Tcp1, Tcra, Tfdp1, Tipin, Tma7, Tmem230, Tmem87a, Tnfaip3, Tomm40, Tomm6, Tpi1, Tpr, Trgv1, Trim28,
Txndc12, Txnip, Uba2, Ubac1, Ubc, Ube2c, Ube2v1, Uqcrc1, Uqcrc2, Vcp, Vdac2, Vim, Wasf2, Wdr46, Xist, Xlr4c, Xpnpep1, Ybx3, Ythdc1, Ywhaq, Ywhaz, Zfp36l2, Zfp979

Gene set: Trim12a OE mouse GSE46600 sample 246
Study: GSE46600
